MCF7 ANDARINE 10NM 24H
Homo sapiens, Enrichr library Sciplex Drug Perturbation Signatures 2025

Set type: genes differentially expressed after treatment with a drug or compound
Resource: https://jaspar.elixir.no/

Up-regulated or higher (500):
ABHD2, ABI2, ACADVL, ACSS3, ADAM10, ADAM15, ADAMTS19, ADAR, ADNP, AFG2A, AGPAT3, AHCTF1, ALCAM, ANKRD26, ANKRD28, ANKRD50, APBB2, APLP2, APOD, APPBP2, APTX, ARB2A, ARFGEF3, ARHGAP11A, ARHGAP24,
ARHGEF12, ARID2, ASAP1, ASPM, ASXL2, ATAD2, ATAD2B, ATG7, ATP2C1, ATP6V1H, ATXN1, ATXN2, ATXN7, ATXN7L3B, AUP1, AURKA, AVEN, B2M, BAMBI, BBLN, BCAS4, BCLAF3, BFAR, BIRC6, BMP5,
BMPR1A, BMPR2, BPTF, BRCA1, BRCA2, BRF1, BRIP1, BTBD1, CADM1, CALM2, CARMIL1, CAV1, CBR4, CCDC138, CCNI, CCNT1, CCT4, CD81, CDC123, CDC42, CDH18, CDKAL1, CDV3, CENPE, CENPF,
CENPK, CENPP, CERS6, CHD8, CHLSN, CHPT1, CHST15, CKAP5, CLIC1, CLTC, CLU, CLUH, CMSS1, CNNM2, CNOT1, COBLL1, COMMD10, COX7A2L, COX8A, CPT1A, CRTC3, CRYBG1, CSNK1G1, CSPP1, CTBP2,
CTNND2, CTSD, CUX1, CXXC5, CYB5B, DCAF6, DCP2, DCUN1D1, DDHD1, DESI2, DGKH, DHX36, DLG1, DNAJA1, DNAJC5, DNAJC8, DNAJC9, DNMT1, DNPEP, DOCK1, DOCK5, DPEP2, DSCAM, DSPP, DZIP3,
E2F6, ECE1, EEA1, EEF1A1, EFR3A, EIF2AK2, EIF2B3, EIF4G3, EIF5AL1, ELOVL6, ELP2, ENOX2, ENSA, EPHA4, EPN2, EPS15, ESR1, EXOC4, FAM120A, FAM120C, FAM133B, FANCG, FANCI, FAR1, FAU,
FBXO11, FBXO22, FBXO42, FBXW11, FOXO3, FREM2, FRYL, GAB2, GABPB1, GABPB2, GAPDH, GATAD2A, GDE1, GFRA1, GLI3, GNA12, GNAQ, GNAS, GPATCH2, GPATCH2L, GPC6, GPHRA, GRB2, GREB1, GTF2I,
GTF3A, H1-10, H2BC8, HACD2, HCFC1, HDGF, HDGFL3, HEATR6, HECTD1, HELLS, HERC4, HLA-B, HM13, HMGN1, HMMR, HNRNPU, HOMER2, HSP90AA1, HSP90AB1, HSP90B1, HSPA5, HSPA8, HUWE1, IER3, IFI27,
IFI6, IFITM3, IMMP2L, INPP4B, INSR, INTS10, IPO9, JMJD1C, JOSD2, KANK2, KANSL1, KAT6B, KDM2B, KDM4B, KDM4C, KIAA1217, KIAA1549, KIDINS220, KIF14, KIF16B, KLHL22, KMT2A, KPNB1, KRT19, KTN1,
LAMP2, LARP1, LARP4, LARS1, LDLRAD3, LGALS3BP, LMNB1, LNPEP, MAN2A1, MAP3K1, MAP3K20, MAP3K21, MAPKAP1, MARK2, MARK3, MB21D2, MBD5, MBNL1, MBOAT7, MBTD1, MCC, MDK, MED13, MEGF9, MGP,
MIDEAS, MIPOL1, MKI67, MPZL1, MREG, MRPL4, MRTFA, MSH3, MSI2, MTDH, MTOR, MTR, MTREX, MYBL1, MYDGF, MYO5A, MYO5C, MYO9B, NAA50, NAP1L1, NCAM2, NCOA3, NEBL, NECAB1, NEO1,
NFATC3, NFE2L1, NHP2, NIBAN2, NONO, NPEPPS, NSMCE2, NT5C2, NUDT19, NUP160, NUP210, OGA, OPHN1, OSBPL8, OSBPL9, OTUD7B, P4HB, PABPC1, PARP4, PBX3, PCBD2, PCDHB16, PCSK6, PDE8A, PDS5B,
PHACTR2, PIK3R1, PIP4K2A, PITPNC1, PKIB, PKN2, PLOD2, POLA1, POLG2, PPP1CB, PPP1R9A, PPP3CA, PPP6R3, PRKCA, PRKCE, PRPF6, PRR11, PRR14L, PRXL2A, PSMA4, PSMA7, PSMD1, PTBP3, PTK2, PTPN11,
PTPN2, PTPN3, PTPRF, PTPRS, R3HDM1, RAB31, RALGPS2, RASA2, RASSF8, RBM3, RBM6, RBPMS, RCOR1, REPS1, RERG, RESF1, RET, RHBDD1, RHOBTB3, RHPN2, RIC1, RNASE7, RNF121, RNF169, RPL10A,
RPL31, RPL37A, RPLP1, RPS20, RRAS2, RRM2, RSRC1, SACK1B, SAE1, SAR1A, SCAMP2, SCCPDH, SCRN1, SDC4, SEC63, SEMA3C, SENP5, SENP6, SERINC3, SETD2, SETD5, SFPQ, SFXN5, SGCG, SH3KBP1,
SHISA9, SHTN1, SIDT1, SIL1, SKA2, SLC16A6, SLC38A1, SLC38A2, SLC39A11, SLC39A6, SLC39A8, SLC71A2, SLC7A2, SLCO3A1, SMARCA5, SMARCC1, SMC4, SNRPA, SNRPB, SNX13, SPIDR, SPTBN1, SQLE, SRGAP1, SSX2IP,
STAM2, STARD7, STIM2, SURF4, SYT12, SYTL2, TAF1, TANC2, TANK, TBC1D9B, TBCD, TCF12, TET2, TFAP2A, TFB1M, THADA, THOC7, TIAL1, TIMM23, TM9SF4, TMEM120B, TMEM135, TMEM150C, TMEM164, TMEM64,
TMPO, TMTC2, TNRC6A, TOB1, TOGARAM1, TOP3A, TOR1B, TPD52L1, TPX2, TRIO, TRIP12, TRPC4AP, TRRAP, TSC2, TTC17, TTC3, TTLL10, TUBA1B, TUBB, TUBD1, TUBGCP5, TUG1, TULP4, UBA6, UBE2D2,
UBE2E2, UBE2H, UBE2K, UBE3A, UBL4A, UBP1, UBR2, UBR5, UBXN7, UCP2, UGDH, USP1, USP24, USP32, USP48, USP9X, USPL1, VAV2, VEZT, VPS13D, VPS53, WAC, WASF2, WDPCP, WDR11,
WDR33, WDR59, WDR70, WIPF2, WWC1, WWP1, XKR6, XRCC5, YAP1, YTHDC2, YTHDF2, ZBTB11, ZDHHC20, ZFAND3, ZFHX3, ZMPSTE24, ZMYND8, ZNF124, ZNF280D, ZNF33B, ZNF367, ZNF430, ZNF609, ZNF675, ZNF83

Down-regulated or lower (500):
ABAT, ABCA12, ABCC5, ACTN4, ACTR3, ACVR1, ADCY1, ADCY9, ADGRG6, ADGRV1, AFF1, AFF4, AGAP1, AK1, AKIRIN1, ANK3, ANKLE2, ANKRD36C, ANKS1B, ANP32B, AOPEP, AP1G1, AP2S1, AREG, ARFGEF1,
ARHGAP10, ARID1A, ARID4B, ARIH1, ARL15, ASH1L, ATF7IP2, ATMIN, ATP1B1, ATP2B1, ATXN7L1, AZIN1, B4GALT1, BAG1, BAZ1A, BAZ1B, BCAR3, BCAS2, BCAS3, BLVRB, BMP7, BRD1, BRD10, BRK1, CACUL1,
CADPS2, CAMK2G, CAMKMT, CAPN7, CAPN8, CAPRIN1, CAPZB, CBFA2T2, CCDC47, CCDC57, CCDC6, CCND1, CCSER1, CD24, CD63, CDK17, CELSR1, CELSR2, CFDP1, CLDN3, CLIP1, CLSTN1, CMBL, CNKSR3, COG5,
COMMD1, COX6C, COX7A2, CRACD, CREBBP, CRIP2, CRY1, CSDE1, CSNK1A1, CSRP1, CTBP1, CTDSPL2, CTNNA1, CTNNB1, CUL3, CYP20A1, DAAM1, DAPK3, DARS1, DCDC2, DDX17, DHCR24, DHCR7, DIS3L2, DKK1,
DNAJC1, DNAJC7, DPP3, DPY30, DST, DSTN, DTNB, DYNC2H1, EDF1, EEF1A2, EEF2, EIF3A, ELAPOR1, ELF2, ELOB, ELOF1, ELP3, EPHB4, EPS15L1, ERBB3, ERBB4, ERBIN, ESRP1, ETF1, ETFA,
EXOC6B, EZH2, EZR, FBP1, FBXO21, FBXO33, FBXO34, FERMT2, FGF12, FGF13, FKBP3, FLNA, FLNB, FLOT1, FOCAD, FOXO1, FOXP1, FRMD5, FTH1, FXYD3, FZR1, G3BP2, GALNT10, GAN, GAPVD1,
GATA3, GCC2, GDI2, GEMIN5, GFPT1, GINM1, GLB1, GMEB1, GNA14, GNB2, GNPDA1, GOLGA2, GON4L, GPATCH8, GPR107, GPRC5A, GRID1, GSK3B, GSPT1, HAGH, HECW2, HIF1A, HLCS, HNRNPUL1, HPCAL1,
HS6ST3, HSPB1, IDI1, IGFBP4, INO80D, IQCB1, IQCN, IRF3, ITFG1, ITGB1, ITGB4, ITGB6, ITPKC, ITSN2, JMY, JUP, KAT6A, KAZN, KCNK1, KDM1A, KDM2A, KDM4A, KDM5B, KDM7A, KHDC4,
KIAA0319L, KIAA1671, KIAA1958, KIF2A, KLF3, KMT2C, KRCC1, KRT8, LAMP1, LARGE1, LCMT1, LDLR, LGALS8, LITAF, LLGL2, LMNA, LOC112694756, LONRF2, LPCAT1, LRBA, LRMDA, LRP10, LRP1B, LRSAM1, LSM14A,
LYST, MACF1, MACROD2, MAGED2, MAML3, MAN1A2, MAP3K2, MAP4K5, MAPK6, MAPK8, MAST2, MAZ, MDM4, MED14, MED15, MEIS1, MGAT5, MGRN1, MIA3, MIPEP, MLEC, MLLT10, MORF4L2, MPHOSPH8, MPHOSPH9,
MRFAP1, MROH1, MUC1, MVD, MXD4, MYB, MYH9, MYL12B, MYL6, MYLIP, N4BP2, NAA10, NAA25, NCBP2, NCKAP5, NCOA2, NDUFB10, NEDD9, NFATC2, NFIB, NFX1, NIN, NOS1AP, NPLOC4, NR2C2,
NR4A1, NR6A1, NRDC, NRDE2, NRG3, NRIP1, NUBP2, NUCB1, NUDC, NUMA1, NXNL2, OGDH, OSBPL1A, OST4, OTUB1, PACS1, PAN3, PCED1B, PCLO, PCNX2, PDCD4, PDSS2, PDXK, PER2, PERP,
PFN1, PHC3, PHGDH, PIAS1, PICALM, PLCB4, PLEC, PLEKHA6, PLXNB2, PMEPA1, POLR2A, POLR3C, POM121C, POTEF, PPIB, PPIG, PPM1B, PPM1D, PPP1R12A, PPP2R5E, PRKAG2, PRKAR1B, PRKAR2A, PRKCSH, PRKRIP1,
PRNP, PRPF3, PRPF40B, PRRT3, PTGES2, PTP4A2, PTPN1, PTPRG, PTRH2, PUM1, PUM2, R3HDM2, RAB7A, RABEP1, RABGAP1L, RALY, RANBP9, RASSF3, RBM15, RBM39, RBM4, RBM4B, REEP3, RERE, RGS12,
RGS6, RIPOR3, RMND1, RNASE1, RNF111, RNF130, RNF213, RNF24, ROBO1, RPAP2, RPL12, RPL13A, RPL23, RPL28, RPL29, RPL30, RPL32, RPL35, RPL36A, RPL7A, RPLP2, RPS11, RPS17, RPS2, RPS24,
RPS3, RPS5, RPS6, RPS6KB1, RPS8, RPS9, RRBP1, RRM2B, RSBN1L, RSL24D1, RTN3, S100A10, S100A11, SASH1, SCAF11, SEC24A, SELENOI, SERF2, SERINC5, SETDB1, SF3B1, SH3BP5, SHANK2, SIPA1L1, SLC1A5,
SLC24A3, SLC25A32, SLC25A36, SLC35B1, SLC35E1, SLC38A6, SLC9A7, SLF2, SLMAP, SMIM14, SMURF2, SNRPD2, SNX29, SPIRE1, SPOP, SPTAN1, SQSTM1, SREBF2, SSH2, STARD13, STAT1, STK24, STK38L, STX12, STX8,
SULF2, SUPT16H, SYNGR2, TAF1B, TBK1, TBL1XR1, TCF3, TFF1, TFF3, THRB, THSD4, TLE1, TM7SF3, TMBIM6, TMC4, TMEM243, TMOD3, TMSB10, TNRC6B, TOP6BL, TPM1, TPM3, TPM4, TPST1, TPT1,
TRA2A, TRIM24, TRIM25, TRIP11, TRMT2B, TSC22D1, TSTD1, TXN2, TXNIP, UBA52, UBAP2, UBC, UBE2B, UBE2D3, UBE2R2, UBE3C, UBQLN1, UBTD2, UBTF, UGCG, ULK1, USO1, USP15, VCP, VKORC1L1,
VPS13C, VPS72, WAPL, WASL, WDHD1, WDR75, WDR82, WRN, WWOX, XPO1, XPO4, XPO5, YLPM1, YWHAB, YWHAZ, ZBTB7A, ZFAND6, ZFP36L1, ZHX3, ZNF146, ZNF148, ZNF362, ZNF644, ZNF652, ZSWIM6
